Silenced gene: FHIP2B
Species: Homo sapiens
Database: CM4AI KOLF21J CRISPRi Gene Perturbation Atlas, Harmonizome

Up-regulated genes (225):
AANAT, ABCA4, ACOT1, ACTL8, ADAM29, ADAM8, AHNAK2, ALG1, ANGPTL7, AOC3, APOBEC1, APOBEC2, APOBEC3G, ARHGAP11A, ARHGEF38, ART4, ASIC4, B4GALNT1, BMPR2, BTK, C17orf114, C1QL2, C1QTNF12, C22orf31, C5orf46,
CARMIL3, CCDC154, CCDC184, CCDC30, CCN3, CCR6, CCR9, CD164L2, CD22, CD36, CDH4, CEP295NL, CERCAM, CES3, CFAP54, CFB, CHRNA10, CIST1, CLCNKB, CNGB3, COL15A1, COL6A6, COMMD5, COPS4, CPA2,
CRYBA1, CRYBB3, CSNK2A3, DCAF1, DOCK11, DOK1, DPPA3, DSG1, DUOX2, DUSP10, DUSP6, EDAR, EFCAB12, EGFL6, EIF3CL, EPCIP, EPHX2, ERLN, FAAH, FABP1, FAM110D, FAM178B, FAM3D, FANCC, FNDC8,
FOXN4, FOXS1, FRAT1, FSHR, FUCA1, GALR3, GOLGA6C, GPX6, GSTM2, H3-7, HKDC1, HLF, ICAM5, IFITM10, IGIP, INHBB, IQANK1, IQCC, ITGAL, ITIH6, KCNA3, KCNIP3, KCNJ13, KCNMB1, KLHDC8A,
KLRF1, KRT17, KRT8, KRTDAP, LINGO3, LITAFD, LMO1, LOC107986837, LOC124902694, LPAR5, LRRC55, LRRC8E, LTB, MAGEA4, MEIS1, MERTK, MFAP5, MICU2, MMP26, MMP28, MR1, MYCT1, MYH13, MYO6, NAA25,
NCR3LG1, NEK1, NHERF4, NIBAN2, NIPA2, NLRP5, NPIPB7, NPIPB9, NPM2, NT5DC1, NWD1, NXPH3, OMA1, OR2A5, OR51M1, P2RY12, PAPOLB, PAX7, PCDHA5, PCDHGA12, PDCD1LG2, PFKFB1, PGA5, PHYHIP, PIP5K1B,
PIWIL1, PLB1, POU2AF1, PPBP, PRKN, PRPH, PRR29, RAI2, RASD1, RASIP1, REPIN1, RGS22, RGS8, RHOXF2, RIPPLY2, RNASE6, ROPN1L, SAP25, SBK2, SCRT1, SERPINB8, SFN, SLC16A8, SLC22A14, SLC22A31,
SLC39A10, SLC47A2, SLC6A17, SLC6A19, SMIM31, SMTNL1, SNX31, SOX21, SPDYE8, SQOR, SRMS, ST6GALNAC1, ST8SIA1, STYXL2, SYTL5, TAS1R1, TATDN2, TBX15, TBX20, TDO2, TENT5C, TEX29, TGM2, TIMM9, TMEM187,
TMEM190, TMEM191C, TMEM278, TMEM31, TMEM86A, TMIGD3, TNFRSF6B, TNFSF15, TRPM8, TSPAN8, TTLL2, TYMP, USP50, VPS29, VSTM5, WDR1, WDR5B, WDR64, WNT9B, XCR1, XPOT, ZAN, ZNF695, ZNF705D, ZNF804A
